Set: CPC012 ASC 24H-BRD-A43155244-10.0
Species: Homo sapiens
Database: Enrichr library LINCS L1000 Chem Pert
Set type: genes differentially expressed after treatment with a drug or compound
Resource: https://clue.io/

Up-regulated or higher (100):
- RAD50 (RAD50 double strand break repair protein)
- DLEU2 (deleted in lymphocytic leukemia 2)
- CTBP1 (C-terminal binding protein 1)
- GAPDH (glyceraldehyde-3-phosphate dehydrogenase)
- BNC2 (basonuclin zinc finger protein 2)
- HCG4B (HLA complex group 4B)
- IQGAP1 (IQ motif containing GTPase activating protein 1)
- LPAR2 (lysophosphatidic acid receptor 2)
- FAM153A (family with sequence similarity 153 member A)
- LOXL1 (lysyl oxidase like 1)
- OLFML2B (olfactomedin like 2B)
- ASMTL-AS1 (ASMTL antisense RNA 1)
- HSPH1 (heat shock protein family H (Hsp110) member 1)
- PANX1 (pannexin 1)
- FKSG49 (hepatocellular carcinoma-associated antigen HCA25b)
- DYNC1LI1 (dynein cytoplasmic 1 light intermediate chain 1)
- P4HA2 (prolyl 4-hydroxylase subunit alpha 2)
- MPC2 (mitochondrial pyruvate carrier 2)
- EPHA3 (EPH receptor A3)
- NR3C1 (nuclear receptor subfamily 3 group C member 1)
- CHD7 (chromodomain helicase DNA binding protein 7)
- FANCC (FA complementation group C)
- DPM2 (dolichyl-phosphate mannosyltransferase subunit 2, regulatory)
- EGFR (epidermal growth factor receptor)
- CHMP6 (charged multivesicular body protein 6)
- ANKRD12 (ankyrin repeat domain 12)
- HOMER2 (homer scaffold protein 2)
- ABCA5 (ATP binding cassette subfamily A member 5)
- CFH (complement factor H)
- CD81 (CD81 molecule)
- KIAA0319L (KIAA0319 like)
- CHCHD7 (coiled-coil-helix-coiled-coil-helix domain containing 7)
- AGPAT2 (1-acylglycerol-3-phosphate O-acyltransferase 2)
- UBQLN2 (ubiquilin 2)
- CGGBP1 (CGG triplet repeat binding protein 1)
- FBP2 (fructose-bisphosphatase 2)
- BAP1 (BRCA1 associated deubiquitinase 1)
- ANKRD17 (ankyrin repeat domain 17)
- EP300 (EP300 lysine acetyltransferase)
- LYRM1 (LYR motif containing 1)
- ECPAS (Ecm29 proteasome adaptor and scaffold)
- GLRA3 (glycine receptor alpha 3)
- DYNLT1 (dynein light chain Tctex-type 1)
- ARG2 (arginase 2)
- GMPPA (GDP-mannose pyrophosphorylase A)
- PTK2B (protein tyrosine kinase 2 beta)
- MELK (maternal embryonic leucine zipper kinase)
- PMM2 (phosphomannomutase 2)
- HADHA (hydroxyacyl-CoA dehydrogenase trifunctional multienzyme complex subunit alpha)
- TKFC (triokinase and FMN cyclase)
- ICAM1 (intercellular adhesion molecule 1)
- ODR4 (odr-4 GPCR localization factor homolog)
- CRABP1 (cellular retinoic acid binding protein 1)
- ATP2B4 (ATPase plasma membrane Ca2+ transporting 4)
- SYNGR3 (synaptogyrin 3)
- CLN3 (CLN3 lysosomal/endosomal transmembrane protein, battenin)
- CMKLR1 (chemerin chemokine-like receptor 1)
- GBX2 (gastrulation brain homeobox 2)
- NOSIP (nitric oxide synthase interacting protein)
- ARHGEF6 (Rac/Cdc42 guanine nucleotide exchange factor 6)
- IGHM (immunoglobulin heavy constant mu)
- RFC2 (replication factor C subunit 2)
- CYBB (cytochrome b-245 beta chain)
- CELSR1 (cadherin EGF LAG seven-pass G-type receptor 1)
- SLC35F6 (solute carrier family 35 member F6)
- SMC1A (structural maintenance of chromosomes 1A)
- F13B (coagulation factor XIII B chain)
- CAMKMT (calmodulin-lysine N-methyltransferase)
- ITGA2 (integrin subunit alpha 2)
- HIRA (histone cell cycle regulator)
- ARID1A (AT-rich interaction domain 1A)
- CREBL2 (cAMP responsive element binding protein like 2)
- DHRS12 (dehydrogenase/reductase 12)
- CREG1 (cellular repressor of E1A stimulated genes 1)
- RPAP1 (RNA polymerase II associated protein 1)
- ZNF839 (zinc finger protein 839)
- ANKRA2 (ankyrin repeat family A member 2)
- KXD1 (KxDL motif containing 1)
- FOXC2 (forkhead box C2)
- CARMIL1 (capping protein regulator and myosin 1 linker 1)
- METTL4 (methyltransferase 4, N6-adenosine)
- NPPB (natriuretic peptide B)
- ADCYAP1 (adenylate cyclase activating polypeptide 1)
- OARD1 (O-acyl-ADP-ribose deacylase 1)
- CRAT (carnitine O-acetyltransferase)
- RFC5 (replication factor C subunit 5)
- SQOR (sulfide quinone oxidoreductase)
- CSN3 (casein kappa)
- POLD4 (DNA polymerase delta 4, accessory subunit)
- EOLA1 (endothelium and lymphocyte associated ASCH domain 1)
- CST8 (cystatin 8)
- COBL (cordon-bleu WH2 repeat protein)
- SH3BP5 (SH3 domain binding protein 5)
- ERAP1 (endoplasmic reticulum aminopeptidase 1)
- NOC2L (NOC2 like nucleolar associated transcriptional repressor)
- CPN1 (carboxypeptidase N subunit 1)
- GSDME (gasdermin E)
- EDEM3 (ER degradation enhancing alpha-mannosidase like protein 3)
- ECH1 (enoyl-CoA hydratase 1)
- CASKIN2 (CASK interacting protein 2)

Down-regulated or lower (209):
BCL6, GAD2, ARHGAP33, HAUS7, PLXND1, KCNK15, GABPB1-IT1, BLNK, ADRB3, NR0B2, HOXA6, FRK, AKR1C3, BECN1, ADH5, CDC16, ZC3H13, PLPBP, GART, APRT, EPRS1, ALG12, ZNF83, ZWILCH, IFNW1,
NET1, B4GALT1, COA1, DGCR6L, IGF2R, LSR, LRRC41, DCK, PSMG1, IL16, TM4SF1, CLTA, CYTH1, BHLHE40, AHCYL2, BLOC1S1, DEFB1, BCR, FTSJ1, TRIM13, CD55, GRK3, MRPS16, NAV2, RNMT,
BRD3OS, C2CD2, PPFIBP2, IFT81, ALDH6A1, NEU2, CSGALNACT2, NPHP4, RRP12, FNDC3A, CHL1, HDAC6, BAD, COL4A3, CPNE3, GM2A, MYL9, GNAT1, HAUS6, GRID2, NRSN2, EIF5A, C6orf47, HPCAL4, MTCL1,
CCNC, CCL8, DLGAP1, BBS10, IER3IP1, WIPI1, POP4, ARHGAP28, AKAP6, PPIA, PIGB, IFI44L, DDAH1, ADAR, STAT5B, CCL18, GPX1, CIAPIN1, CCDC91, CMPK1, DTX2, CD33, COPE, CACYBP, ACTR8,
FRZB, TIMM17B, ADAM5, TOX4, GMNN, CFLAR, NAXD, ATN1, EIF5B, BTF3, VENTXP1, CRK, NOTCH1, B9D2, APC2, APOA1, RPL39L, CIZ1, MFSD1, NR0B1, LOC100287387, AURKA, PREPL, ANK2, ZNF821,
WDR83OS, CPSF7, ASAP2, BTN3A1, ABCC6, BCLAF1, BAZ2A, ASB4, DUSP3, AMACR, NRXN1, KAZN, CLEC5A, RAB27A, GABPA, PPP1CA, DPF2, PIK3R3, AP2B1, CPOX, ITGB4, PYGL, CD300A, DEGS1, MPP3,
IGFBP1, AJAP1, CLEC7A, GAS2L1, ANKHD1, CD24, ASS1, NOP14-AS1, ZXDB, PPP2R5D, GFAP, ATMIN, CDC20, C14orf93, BBIP1, DNAJC9, IL22RA1, HBB, RADX, CA4, ICAM3, PHC1, CHN1, ATP6V0E1, ABCC8,
UFM1, JMJD7, IGSF3, DSG2, PDZK1, CNOT8, CNOT3, AGGF1, CR2, ABL1, AMD1, IGFALS, CDH2, PSTPIP1, EP400, APOE, ADI1, AKT1, CA12, WSB1, CHRNA4, HESX1, IFNA2, ITGA10, ETF1,
CDKN2D, H4C4, NRIP1, CLCN7, DLEC1, ADAMTS8, CCL22, ARID1A, NRTN
